Organism: Mus musculus
Source: Enrichr library RNAseq Automatic GEO Signatures Mouse
Set type: genes differentially expressed between conditions of a GEO RNA-seq study

Up-regulated or higher (250):
Rasgef1b, Tnni1, Zfp536, Tsc22d1, 4930526A20Rik, Inhca, Gm26920, Rps4l, Cacnb2, Hmgcs2, Galnt12, Col2a1, Duxbl1, BC023105, Pknox1, Edem2, Gabrb3, Bloc1s6, Gm7336, Clptm1, Chodl, Il11ra1, Il21r, Gm10709, Smpd1,
Stk32a, Bach2, Gm6158, Chd3, Pkdcc, Ccl27a, Ube3b, Prrg2, Gm9493, Fsd1, Esrrg, Moxd1, Lama1, Rrbp1, Mon1b, Dctn3, Ap1s1, Tslp, Iigp1, Cda, Eif4g1, Psmc3ip, C1qtnf4, Sfrp2, mt-Co2,
Cnpy2, Gm14853, Trim54, Gm6682, Rgs6, Med29, Cyb561d2, Pygl, Dab2, Sec61a1, Clcn5, Gnb1l, Fhl1, Itpr3, Ghr, Ube2g2, Msx2, Scube3, Gng5, Rarres2, Sel1l3, Zfp503, Gm13341, Bmper, Prkg1,
Rsph3b, Abhd17a, Tmsb4x, Rbms2, Sema6c, Fam241b, Id3, Tpbg, Gm8874, Pdpn, Rcn3, Pole3, Phgdh, Plxna2, Tyk2, Ackr3, Fras1, Tbc1d7, Lmx1b, Mamdc2, Rgs4, Zfp697, Srpra, Gm5776, Gm3052,
Rbm24, Med23, Mtus2, Maged2, Col9a3, Ppme1, Wdr86, Fen1, Slc12a7, Adamts15, Gpc5, Pde4b, Myh9, Id1, Lurap1l, Smarcd3, Xkr5, H4c9, Dusp9, Dpyd, Cenph, TMEM28, Sec14l1, Tmed10, Plxnb2,
Gm9742, Gfod1, Notch2, Wscd2, Lmcd1, Ncam1, Calr, Osr1, Os9, Cdo1, Pagr1a, Ccnd3, P4hb, Rad51c, Tmsb15b1, Dlk1, Urb1, Pcp4l1, Mov10, Boc, Ptprk, Hmga1, Kcnab1, Zfp781b, Rassf7,
Dpysl3, Cdkn1c, Csrp1, Wdfy1, Rell1, P3h4, Net1, Gm15604, Plaur, Cntnap3, Rbck1, Tmsb15l, Arl3, Dnai1, Ltbp1, Limch1, H2ac18, Lpar2, Kit, Mtln, Ceacam1, Tln1, Myh14, Itga9, Cdh6,
Sncaip, Arid3a, Hikeshi, Lman2, Mogs, Satb1, Pdzrn3, Creld2, Rps6ka4, Map3k7cl, H2ac23, Stxbp2, Sez6l2, Ubtd1, Rhpn1, Ccdc88c, Stub1, Gm12543, RP23-238J3.1, Ntn1, Hmga2, Zdhhc12, Mlec, Ebf3, Rnf225,
Cenpb, Cntn5, Tafa1, Elmod1, Hoxc11, Sec22b, Riiad1, Apln, Gpc3, Tm2d2, Gm5082, Cpne1, Met, Csrp2, B4galt4, Slc35b2, Tnfaip3, mt-Nd3, Arln, Fbxl21, Mrpl18, Gm10288, Lrrc32, Tspan18, Tent5b,
Agpat1, Myl12a, Kcnh2, Fkbp2, Tmem38b, Gm14419, Pafah1b3, Inava, Manf, Drd4, Tgfb2, Sema3f, Igf2, Lrrc61, Skida1, Foxc2, Phactr1, Gm10177, Col26a1, Enho, Dpagt1, Igfbp2, Myo1a, Ndnf, Fgfr2

Down-regulated or lower (250):
Il1rl2, Foxred2, Hp, GM11168, Npl, Gm10778, Prss55, Ifi211, Nabp1, Mrc1, Arsb, Rpl35, Vcam1, Ackr4, Gm15421, Chst2, 1700048O20Rik, Stard4, Nsdhl, Lratd1, Marchf1, Cd46, Col15a1, Me2, Hpgd,
Metap1d, P2rx1, Add2, Svil, Lhfpl2, Gadd45a, RP23-296K6.1, Pparg, Gm9797, Txnrd1, Adamts16, Stab1, Polr2m, 4930529C04Rik, Cp, Tagap1, Mtrnr2l7, H2-Q6, Gm4853, Gm14308, Znf41-ps, Elavl2, Edil3, Naf1, Nkrf,
Atp6-ps, Cyp1a1, Ahrr, Tsc22d3, Hacd3, Gm43431, Agtr2, Fn3krp, Acaca, Acat2, Gnaz, Ptger4, Slc7a2, Cbln4, Cfh, Map7d2, Tmem140, S100a4, Gfra1, Mag, Lpl, Slc1a1, Mgst1, Spp1, Dab1, Sod2,
Crmp1, Utp14a, Slc23a4, Dclk2, Gm28557, Pdgfra, Tigd2, Aard, B3galt2, H2-T23, Ttn, Nfkbiz, Idi1, Pus7, Zfp82, Npffr1, Fundc2b, Snx10, Fgfbp3, Lpin1, AW551984, Col6a3, Ctcfl, Acvr1c, Slc25a5,
Ugt1a6a, Hspa12a, Pygm, Ca5b, Pcdhgb1, Adh1, Ifitm1, Slitrk2, Cpt1b, Ppp1ccb, Rps7, Gm14052, Plin4, Lnx1, Eif4g3, Adam23, Elovl6, Ajap1, Gm10563, Txnrd3, Obox3, Fdps, Zfp534, Gm18537, Pcdhac2,
Gm6092, Mmp9, Dipk2a, Slc39a2, Myzap, Rnasel, Klkb1, Bmp2, Kcnt2, Gm13378, Dock10, Eif3f, Fabp5, Sema3d, Zfp874b, Adipoq, Cavin2, Phkg1, Serpinb1a, Etnk1, Mertk, Acsl1, Frmd3, Trarg1, GM10800,
Tfec, Stxbp5, Lrrc8a, Lrrc27, Shfl, Pank1, GM10719, Shox2, Cbr3, Gclc, Lss, Gm17067, Myl1, Pip4p1, AW822252, Tnfaip8l3, Gm20589, GM10718, Stox2, Rin2, Rsrp1, H2-M3, GM10801, Sncg, Tor1aip1,
Fabp4, Elapor2, Nars2, Fnip2, Plin1, Tlr7, Adgrf5, Gemin4, RP24-560O24.2, Elmo1, Penk, Hmgcs1, Fbxo9, Acat3, St6galnac5, Chrm1, Impdh2-ps, Samd10, Tgfa, Gm5148, Sema3a, Gm19087, Cd36, Scarb1, Chrna1, Lonrf3,
Clcn6, Gm15185, Dhcr24, Dhcr7, Cd9, Ca8, Cers4, Snx31, Zfp268, Ppm1h, Pde6a, Mndal, Slfn5, Nqo1, Tunar, Myo10, GM10717, Mvd, Slc9a9, 5730507C01Rik, Clec2d, Mblac2, Calb1, Hsd11b2, Gm3532,
Sesn1, Lhx5, Ngf, Arrdc2, Hmgcr, Grin2a, Dis3l2, Gsta3, Gm18609, Clca3a1, RP23-316L10.2, Snca, Garnl3, Eepd1, Selenop, Kctd6, Ppp1r16b, Wdfy4, I0C0044D17Rik, Tmem254, Aoc3, Aldh1a2, Hsd11b1

Set: Dis3L2-Null Wild-Type Nephron Progenitor GSE114673 1
Study: GSE114673
